# BRD-K81795824_-666_A375_6.0_h_10.0_um

Organism: Homo sapiens
Source: Harmonizome dataset LINCS L1000 CMAP Signatures of Differentially Expressed Genes for Small Molecules
Set type: small molecule perturbation
Association: gene-small molecule associations by differential expression of gene following small molecule perturbation
Measurement: gene expression by L1000 assay

Increased expression (185):
BHLHE40, DUSP5, CITED2, TNFAIP3, CXCL8, MCL1, COXFA4L2, PLAU, P4HA1, STK38L, KLF10, DDIT4, HSPA13, GADD45A, SIK1, IGL, NRN1, MEF2A, TMEM45A, SLC2A3, KLF6, PPP1R15A, MT1E, XBP1, ETS2,
TUFT1, HMOX1, CA1, MT1F, FOSL2, CDKN1A, RIOK3, EGLN3, TNFRSF10B, RNASET2, SATB2, STX1A, BACH1, ITPRID2, CKB, VEGFA, PRG2, AK4, BTG1, BTG2, ACKR3, HK2, MYC, KDM7A, TSC22D1,
P4HA2, ATF3, MXI1, CYLD, RLF, ENO2, NDRG1, FHL2, BNIP3L, ARHGEF2, PGK1, MT1M, EGR1, GLRX, PMAIP1, PNRC1, SLC2A1, CCN1, GDF15, GBE1, DNAJB2, NFIL3, IER5, SLC25A36, GADD45B,
CEBPB, RNMT, JUND, TXNIP, ARG1, PRTN3, CHIC2, SLC16A3, CLDN4, ALDOC, JAG1, IER2, XIST, ISG20, ELL2, KDM3A, TNIP1, PIM1, INSIG2, COMP, PDGFA, ENO1, EGR3, JUNB, ZNF654,
RHOB, CHI3L1, VLDLR, MT1X, DDIT3, PJA2, JUN, KLF4, KRT23, PHLDA2, TAF1D, TRIM22, FXYD3, DEPP1, INHBA, MT1G, PTP4A1, MT1H, ADRB2, FAM13A, CA2, SLC6A8, CCND2, NR4A1, ITGA6,
SELENBP1, HAPLN1, WSB1, ANKZF1, FEZ1, DNAJB9, STC1, HILPDA, ANGPTL4, MS4A3, PFKP, LARP6, ETS1, KLHL24, IER3, MAFF, PDK1, PPFIA4, 1060P11.3, PFKFB3, AZU1, FOSB, ZFP36L1, GRAMD2B, GARS1,
RCAN1, EIF1, ORM1, BNIP3, SERTAD2, CFD, PLOD2, IGFBP3, FAM162A, STC2, FRYL, MUC5B, NEFL, RORA, CD69, SLC30A1, TFF3, DUSP1, IFI27, PLAGL1, DUSP6, S100P, GPI, CTH, SPAG4,
FOSL1, MT1HL1, IGFBP2, RBP4, ADM, ZFP36, HBEGF, ASS1, CD55, F3

Decreased expression (71):
- AURKA (aurora kinase A)
- B3GNT1
- BAG3 (BAG cochaperone 3)
- BMI1 (BMI1 proto-oncogene, polycomb ring finger)
- CCNA2 (cyclin A2)
- CCND1 (cyclin D1)
- CCNF (cyclin F)
- CDC25B (cell division cycle 25B)
- CDKN3 (cyclin dependent kinase inhibitor 3)
- CEMIP2 (cell migration inducing hyaluronidase 2)
- CENPA (centromere protein A)
- CEP55 (centrosomal protein 55)
- COL3A1 (collagen type III alpha 1 chain)
- COLEC12 (collectin subfamily member 12)
- CTSH (cathepsin H)
- CXCL5 (C-X-C motif chemokine ligand 5)
- CYP1B1 (cytochrome P450 family 1 subfamily B member 1)
- DLGAP5 (DLG associated protein 5)
- DNAAF2 (dynein axonemal assembly factor 2)
- DNAJB1 (DnaJ heat shock protein family (Hsp40) member B1)
- FXYD2 (FXYD domain containing ion transport regulator 2)
- FZD2 (frizzled class receptor 2)
- GAS2L1 (growth arrest specific 2 like 1)
- GNAL (G protein subunit alpha L)
- GTSE1 (G2 and S-phase expressed 1)
- H2AX (H2A.X variant histone)
- H2BC12 (H2B clustered histone 12)
- H2BC12L (H2B clustered histone 12 like)
- H2BC5 (H2B clustered histone 5)
- HOPX (HOP homeobox)
- HPGD (15-hydroxyprostaglandin dehydrogenase)
- HSPA1A (heat shock protein family A (Hsp70) member 1A)
- INPP5F (inositol polyphosphate-5-phosphatase F)
- IQGAP2 (IQ motif containing GTPase activating protein 2)
- JADE2 (jade family PHD finger 2)
- JPT1 (Jupiter microtubule associated homolog 1)
- KIF18B (kinesin family member 18B)
- KIF20A (kinesin family member 20A)
- KPNA2 (karyopherin subunit alpha 2)
- KRT13 (keratin 13)
- LACTB2 (lactamase beta 2)
- LBR (lamin B receptor)
- LSM1 (LSM1 homolog, mRNA degradation associated)
- MGAT2 (alpha-1,6-mannosyl-glycoprotein 2-beta-N-acetylglucosaminyltransferase)
- MPZL1 (myelin protein zero like 1)
- MTCL1 (microtubule crosslinking factor 1)
- MXRA5 (matrix remodeling associated 5)
- NETO2 (neuropilin and tolloid like 2)
- NTS (neurotensin)
- NUP62 (nucleoporin 62)
- NUSAP1 (nucleolar and spindle associated protein 1)
- PBK (PDZ binding kinase)
- PDZK1 (PDZ domain containing 1)
- PIN1 (peptidylprolyl cis/trans isomerase, NIMA-interacting 1)
- PLK1 (polo like kinase 1)
- PLXNC1 (plexin C1)
- POLE2 (DNA polymerase epsilon 2, accessory subunit)
- PPARG (peroxisome proliferator activated receptor gamma)
- PRKAR2B (protein kinase cAMP-dependent type II regulatory subunit beta)
- RAD51C (RAD51 paralog C)
- RAD9A (RAD9 checkpoint clamp component A)
- RBM47 (RNA binding motif protein 47)
- RIOX1 (ribosomal oxygenase 1)
- SALL2 (spalt like transcription factor 2)
- SEPHS1 (selenophosphate synthetase 1)
- SPON1 (spondin 1)
- SPRR3 (small proline rich protein 3)
- TIPARP (TCDD inducible poly(ADP-ribose) polymerase)
- TRAPPC3 (trafficking protein particle complex subunit 3)
- TUBGCP3 (tubulin gamma complex component 3)
- UBE2S (ubiquitin conjugating enzyme E2 S)
